HIP1R
Homo sapiens, Harmonizome dataset CM4AI KOLF21J CRISPRi Gene Perturbation Atlas

huntingtin interacting protein 1 related.  (NCBI Entrez Gene Database, 9026)

Set type: gene perturbation
Association: gene-gene perturbation associations by differential expression of gene A following perturbation of gene B
Measurement: gene expression by RNA-seq

Increased expression (272):
LDHA, SGPP2, TMEM191C, CCL5, PTH2, SLC16A6, MSC, KCNMB1, MYOM2, CA6, ADGB, ABCG5, F7, PNMA5, SSTR1, UPK3B, ELF4, ALB, EGFLAM, LRRD1, OR52H1, ZNF208, BTN1A1, NCMAP, HCRTR1,
PRELP, TEX13B, PTGER1, RGPD4, NDUFB2, BOLA2, CNDP1, CCDC83, RNASE6, POLE2, HIGD1C, ZC2HC1B, APOA5, SPINT4, ASCL2, NLRP6, LOC105378220, GSTT2, MOGAT3, PARP10, SMIM9, KCNE2, OR7A17, CPB2, TTLL8,
COL15A1, WNT8B, ATOH7, CAPS, MAP2K1, NLRP5, CIMIP2A, GBP4, MYH6, BNC1, STX11, SRGN, MLN, ACSL6, ADRB1, XKR3, MYL10, SELL, NGEF, OTOA, H2BC1, TMSB15C, TEX53, ADAMTSL4-AS2, H4C12,
TMEM238L, H3C4, LY6L, IQCN, H2AC1, DUSP29, ELOA2, GK3, UGT2B4, GATA2, C3orf80, OR7C1, LGALS7B, MTNR1B, TEKTL1, ACOT1, COX7A1, ATP13A4, GMEB1, FAM153A, WEE2, COL19A1, UROC1, CXCL16, AMOT,
GDF9, FAM131C, ARHGAP15, GSC, OVOL1, CLDN24, ARMS2, C6orf118, RUNX3, PDE1B, C1orf162, NTRK1, SERPINC1, C17orf107, KLHL1, S100A14, BTNL8, CRYBB3, FAM222A, LCN1, KLF4, TBC1D10C, WFDC1, CPA4, ADGRA1,
EFCAB9, POF1B, TIGIT, EBF2, FNDC9, ANKRD63, SMKR1, HPGDS, HLA-DMB, SUPT20HL1, EXTL1, CST5, EMP1, RSPH10B, RASL11A, TPPP3, GDPD4, DMRT2, GSTA2, OR5B2, RGS8, LGALS12, GPHA2, ORM2, ZGLP1,
SLC17A8, MSMP, DRD2, SLA, IL1A, NFATC4, NYX, EGR2, CHRNA1, PRR35, RAB36, USP35, GSC2, ADAM12, CD8B, ANKRD35, TGM1, ABCA10, MAEL, NELL1, MZB1, DAND5, ST18, ADRA2A, TMEM255A,
PDE7B, MLC1, NUTM2A, SLC17A6, EPN3, C22orf31, ACSM4, TOPAZ1, PRR15L, ABHD1, MESP1, LRRN4, ANXA3, GBA3, ADAM20, TMEM150B, SLX1B, AMDHD1, ANKRD62, PRSS50, APOE, SLC22A4, COPS6, LGALSL, TEX2,
TLR3, ATP5MF, TMEM250, P2RY14, E2F8, CBLN1, ARL4C, TFAP2E, PRH2, CD8A, RSPRY1, SIAH2, LRRC36, CD7, C6orf47, ANKHD1, UROS, IPMK, HSPA1L, SLC17A5, VHL, DISP3, PKMYT1, UBXN2B, ATRX,
TSPAN4, PPP1R3E, COPZ1, TBK1, NOP2, PKIA, ZDHHC13, NIPSNAP1, SSPN, KCNH1, NR2C1, CUEDC1, CKMT2, PDE10A, NOM1, DDIT4, STK39, GFM2, TMEM41A, SEC61B, TPK1, ADRM1, DHX34, SLC35E1, SPART,
LAT2, CEP44, YIF1B, UFSP2, P3H4, VSIG10, PCDHA5, GRN, CMBL, SHISA4, SKIC2, PPP1R18, MID1, ALAD, SPTB, ZNF649, ELP4, ZNF157, GINS1, LRP11, TRIM39, DISP1

Decreased expression (134):
- AK3 (adenylate kinase 3)
- HRC (histidine rich calcium binding protein)
- BHLHE41 (basic helix-loop-helix family member e41)
- ZNF543 (zinc finger protein 543)
- MSH4 (mutS homolog 4)
- ZNF638 (zinc finger protein 638)
- CCDC157 (coiled-coil domain containing 157)
- SMARCA5 (SNF2 related chromatin remodeling ATPase 5)
- INO80B (INO80 complex subunit B)
- TFPT (TCF3 fusion partner)
- ZNF732 (zinc finger protein 732)
- SPATA32 (spermatogenesis associated 32)
- SBK2 (SH3 domain binding kinase family member 2)
- CERCAM (cerebral endothelial cell adhesion molecule)
- ZNF30 (zinc finger protein 30)
- INTS13 (integrator complex subunit 13)
- C4orf33 (chromosome 4 open reading frame 33)
- GADD45G (growth arrest and DNA damage inducible gamma)
- ZNF225 (zinc finger protein 225)
- ST6GALNAC3 (ST6 N-acetylgalactosaminide alpha-2,6-sialyltransferase 3)
- TCEAL1 (transcription elongation factor A like 1)
- TRIM13 (tripartite motif containing 13)
- LHCGR (luteinizing hormone/choriogonadotropin receptor)
- CD300A (CD300a molecule)
- CRIP2 (cysteine rich protein 2)
- KYNU (kynureninase)
- MANSC4 (MANSC domain containing 4)
- HES4 (hes family bHLH transcription factor 4)
- LCP2 (lymphocyte cytosolic protein 2)
- FAM167B (family with sequence similarity 167 member B)
- CORO6 (coronin 6)
- PRSS53 (serine protease 53)
- SPINK4 (serine peptidase inhibitor Kazal type 4)
- VWC2 (von Willebrand factor C domain containing 2)
- EYA4 (EYA transcriptional coactivator and phosphatase 4)
- PCDHGA12 (protocadherin gamma subfamily A, 12)
- FGF21 (fibroblast growth factor 21)
- SPAM1 (sperm adhesion molecule 1)
- MYCT1 (MYC target 1)
- SHOX (SHOX homeobox)
- TNNI3K (TNNI3 interacting kinase)
- FAM209B (family with sequence similarity 209 member B)
- KCNIP3 (potassium voltage-gated channel interacting protein 3)
- RELN (reelin)
- LMNTD2 (lamin tail domain containing 2)
- CALR3 (calreticulin 3)
- EPHA3 (EPH receptor A3)
- DES (desmin)
- LEKR1 (leucine, glutamate and lysine rich 1)
- IRF2-DT (IRF2 divergent transcript)
- CNTN5 (contactin 5)
- MESP2 (mesoderm posterior bHLH transcription factor 2)
- TMIE (transmembrane inner ear)
- CSRP1 (cysteine and glycine rich protein 1)
- PTMS (parathymosin)
- GARS1 (glycyl-tRNA synthetase 1)
- AJAP1 (adherens junctions associated protein 1)
- INTS14 (integrator complex subunit 14)
- RBM7 (RNA binding motif protein 7)
- NDUFA1 (NADH:ubiquinone oxidoreductase subunit A1)
- MYO5B (myosin VB)
- ZNF235 (zinc finger protein 235)
- RPS6KA1 (ribosomal protein S6 kinase A1)
- RILPL2 (Rab interacting lysosomal protein like 2)
- CCDC186 (coiled-coil domain containing 186)
- ZFAND4 (zinc finger AN1-type containing 4)
- KLHL7 (kelch like family member 7)
- MCMDC2 (minichromosome maintenance domain containing 2)
- YAF2 (YY1 associated factor 2)
- CDH20 (cadherin 20)
- INKA1 (inka box actin regulator 1)
- TMEM144 (transmembrane protein 144)
- JAG2 (jagged canonical Notch ligand 2)
- CLSPN (claspin)
- ANKLE1 (ankyrin repeat and LEM domain containing 1)
- ARFGAP3 (ARF GTPase activating protein 3)
- PARP8 (poly(ADP-ribose) polymerase family member 8)
- PILRB (paired immunoglobin like type 2 receptor beta)
- ERI2 (ERI1 exoribonuclease family member 2)
- N4BP1 (NEDD4 binding protein 1)
- CDCA7 (cell division cycle associated 7)
- KCNQ2 (potassium voltage-gated channel subfamily Q member 2)
- AS3MT (arsenite methyltransferase)
- EBPL (EBP like)
- AGPAT2 (1-acylglycerol-3-phosphate O-acyltransferase 2)
- LCA5 (lebercilin LCA5)
- ZCCHC2 (zinc finger CCHC-type containing 2)
- MUC4 (mucin 4, cell surface associated)
- MPST (mercaptopyruvate sulfurtransferase)
- POT1 (protection of telomeres 1)
- COASY (Coenzyme A synthase)
- FIG4 (FIG4 phosphoinositide 5-phosphatase)
- ATP8B3 (ATPase phospholipid transporting 8B3)
- GTF3C3 (general transcription factor IIIC subunit 3)
- IRF2BPL (interferon regulatory factor 2 binding protein like)
- MED21 (mediator complex subunit 21)
- OR52A1 (olfactory receptor family 52 subfamily A member 1)
- CA7 (carbonic anhydrase 7)
- MAP1S (microtubule associated protein 1S)
- NPC2 (NPC intracellular cholesterol transporter 2)
- LDAF1 (lipid droplet assembly factor 1)
- FAM110C (family with sequence similarity 110 member C)
- GPN2 (GPN-loop GTPase 2)
- SPON1 (spondin 1)
- GPLD1 (glycosylphosphatidylinositol specific phospholipase D1)
- ENGASE (endo-beta-N-acetylglucosaminidase)
- GID4 (GID complex subunit 4 homolog)
- TMEM63B (transmembrane protein 63B)
- ZW10 (zw10 kinetochore protein)
- PLSCR4 (phospholipid scramblase 4)
- EIF4A2 (eukaryotic translation initiation factor 4A2)
- PREPL (prolyl endopeptidase like)
- TRAPPC2B (trafficking protein particle complex subunit 2B)
- MBD6 (methyl-CpG binding domain protein 6)
- RASAL1 (RAS protein activator like 1)
- MRM2 (mitochondrial rRNA methyltransferase 2)
- CLPX (caseinolytic mitochondrial matrix peptidase chaperone subunit X)
- MINPP1 (multiple inositol-polyphosphate phosphatase 1)
- RFX5 (regulatory factor X5)
- WDR44 (WD repeat domain 44)
- TMEM192 (transmembrane protein 192)
- BBX (BBX high mobility group box domain containing)
- CDC42SE1 (CDC42 small effector 1)
- TM7SF3 (transmembrane 7 superfamily member 3)
- INAFM2 (InaF motif containing 2)
- ATXN7L2 (ataxin 7 like 2)
- EXOC6 (exocyst complex component 6)
- FHAD1 (forkhead associated phosphopeptide binding domain 1)
- TCTA (T cell leukemia translocation altered)
- FUT2 (fucosyltransferase 2 (H blood group))
- PPCDC (phosphopantothenoylcysteine decarboxylase)
- PPRC1 (PPARG related coactivator 1)
- VEZF1 (vascular endothelial zinc finger 1)
- PEG10 (paternally expressed 10)
